Organism: Homo sapiens
Source: CM4AI KOLF21J CRISPRi Gene Perturbation Atlas, Harmonizome

Up-regulated genes (243):
PIH1D2, MAMLD1, DAND5, B3GNT8, SNRNP25, ZBTB26, VWA5B2, ABCC9, HBA2, NCBP2L, CEMIP, CHRNA6, CACNA1I, HEBP2, HIPK4, TLE7, LRRN3, CARNS1, CP, PACSIN1, CLCN4, PRRC2A, RPL29, IFNK, WFIKKN2,
PTPRQ, KCNE4, ST7, CST7, KISS1, TMEM275, CXorf58, ZNF48, STYXL2, NEU4, SLC6A17, SNAP29, TMEM151A, RP1L1, NDUFS1, EXTL1, CENPL, POLI, CPA2, SMIM10L2A, NPFFR1, SCNN1D, TARDBP, CCR4, GJB2,
KRTAP5-9, PADI6, LYL1, LOC124906010, TBPL2, BTBD19, WFDC13, TRIM22, NPIPB8, TGM3, WDR35, CHTOP, ERP27, EPHB3, KRTAP7-1, NAXE, ZC3H11A, TNFSF13, ODF1, APOA2, PRR33, HS3ST3A1, MS4A18, INTU, RFPL3,
THEMIS, C9orf50, SFRP1, CYP26C1, PODN, TMEM191B, CD274, TMEM158, CTAGE9, SLC41A3, RSAD2, AQP10, CLDN9, CIROP, RGSL1, LTF, PRSS36, ZNF467, CFAP61, FIGLA, EPO, DLC1, SLC22A13, RPL34, AKR1C8,
DOK7, SQOR, GPRC5D, IRX5, TLR3, OR52E5, PAFAH1B1, ACRBP, C1orf87, TERB1, DNAJB12, OR51A7, BBLN, IL33, RGS7, GLRA1, CXCL2, EPHB1, RAB41, MYADML2, PLEKHS1, HRH1, ALOX5, TMEM222, ADRA1B,
CD68, OPLAH, LMAN1L, GGT5, ARHGEF10, GPR21, ZNF26, SLC22A16, PHOSPHO2-KLHL23, OR2A2, SPATA31H1, GLMP, MACC1, KLRF2, KDM2B, OR6X1, P2RX7, SIGLEC7, GIMAP5, GPX5, POLR3D, TIPE3, DCLRE1A, LRRK2, COPS9,
ATP5F1A, NHLRC4, POSTN, FOXQ1, OR51M1, HPX, BRICD5, MS4A13, DYNAP, TMC2, PLEKHG2, EVPLL, LBP, HDAC2, B4GALNT2, KCNC3, DCUN1D5, SKP1, KLK2, IL5RA, PYCR1, FATE1, TRIM77, CD5, TMPRSS13,
SLFN11, LCT, CD300LG, CCDC146, H2BC9, HTR1B, SAMD5, C2orf42, MBD2, IL2RA, ALPG, UGT2B15, CAPSL, CNTN6, LARP7, HIC1, ERICH3, DNAH6, ZNF607, TUBA3D, VPS25, SFTA2, TBK1, GOLGA8T, PRG2,
RUMY2, GATAD2A, SPINK13, GARIN6, COG2, LRRC25, EPPIN, NTN5, PLGLB2, FAM204A, LGSN, CBLN3, IL27, ZNF98, KLF4, C20orf144, NTRK2, SLC5A10, FSCN3, TRIM29, CRTAC1, MMRN1, EIF2S2, FAIM2, AGTR1,
DLX3, IFT43, ALOX15B, ARX, TAS2R50, SERINC4, CASP4, PLPPR3, CABYR, TMEM182, TMEM176A, FAM240C, LCN12, CXCR4, LGR5, CPNE7, RIN1, ANGPTL7

Silenced gene: NINJ1
